# Abiraterone acetate_PANC-1

Organism: Homo sapiens
Source: Harmonizome dataset Tahoe Therapeutics Tahoe 100M Perturbation Atlas
Set type: drug perturbation
Association: gene-drug perturbation associations by differential expression of gene following drug perturbation
Measurement: gene expression by RNA-seq

Abiraterone acetate perturbation in PANC-1 cell line (Tahoe Therapeutics)

Increased expression (100):
- VCL (vinculin)
- SERPINE1 (serpin family E member 1)
- AKAP12 (A-kinase anchoring protein 12)
- ZFP36 (ZFP36 zinc finger CCCH-type)
- AKT2 (AKT serine/threonine kinase 2)
- EGR1 (early growth response 1)
- PLEKHG2 (pleckstrin homology and RhoGEF domain containing G2)
- SRRM2 (serine/arginine repetitive matrix 2)
- TPM1 (tropomyosin 1)
- PHLDA1 (pleckstrin homology like domain family A member 1)
- VEGFA (vascular endothelial growth factor A)
- UACA (uveal autoantigen with coiled-coil domains and ankyrin repeats)
- THSD4 (thrombospondin type 1 domain containing 4)
- PCBP2 (poly(rC) binding protein 2)
- SAMD4B (sterile alpha motif domain containing 4B)
- MYH9 (myosin heavy chain 9)
- MCL1 (MCL1 apoptosis regulator, BCL2 family member)
- MAP1B (microtubule associated protein 1B)
- MSN (moesin)
- EEF2 (eukaryotic translation elongation factor 2)
- L1CAM (L1 cell adhesion molecule)
- LOC112694756 (uncharaterized LOC112694756)
- PABPC1 (poly(A) binding protein cytoplasmic 1)
- LOC102724023 (glutamine amidotransferase class 1 domain containing 3B)
- AKAP13 (A-kinase anchoring protein 13)
- HUWE1 (HECT, UBA and WWE domain containing E3 ubiquitin protein ligase 1)
- FOSL1 (FOS like 1, AP-1 transcription factor subunit)
- HSPG2 (heparan sulfate proteoglycan 2)
- MACF1 (microtubule actin crosslinking factor 1)
- EEPD1 (endonuclease/exonuclease/phosphatase family domain containing 1)
- KTN1 (kinectin 1)
- ANKRD11 (ankyrin repeat domain 11)
- FTL (ferritin light chain)
- SEPTIN9 (septin 9)
- EXT1 (exostosin glycosyltransferase 1)
- PPP3CA (protein phosphatase 3 catalytic subunit alpha)
- EIF4G1 (eukaryotic translation initiation factor 4 gamma 1)
- NCOR2 (nuclear receptor corepressor 2)
- INTS6 (integrator complex subunit 6)
- POTEF (POTE ankyrin domain family member F)
- FBXO17 (F-box protein 17)
- RPL3 (ribosomal protein L3)
- BRD2 (bromodomain containing 2)
- MAP3K10 (mitogen-activated protein kinase kinase kinase 10)
- CTSD (cathepsin D)
- DDIT4 (DNA damage inducible transcript 4)
- HSPA9 (heat shock protein family A (Hsp70) member 9)
- TPM3 (tropomyosin 3)
- FERMT2 (FERM domain containing kindlin 2)
- PTEN (phosphatase and tensin homolog)
- GNPDA1 (glucosamine-6-phosphate deaminase 1)
- ZCCHC7 (zinc finger CCHC-type containing 7)
- UBAP2 (ubiquitin associated protein 2)
- IGF2BP2 (insulin like growth factor 2 mRNA binding protein 2)
- STC2 (stanniocalcin 2)
- HDAC9 (histone deacetylase 9)
- PPP1R15A (protein phosphatase 1 regulatory subunit 15A)
- SESN2 (sestrin 2)
- PLEC (plectin)
- LRRFIP1 (LRR binding FLII interacting protein 1)
- MYO1E (myosin IE)
- PFN1 (profilin 1)
- CCN2 (cellular communication network factor 2)
- RNF220 (ring finger protein 220)
- LPP (LIM domain containing preferred translocation partner in lipoma)
- ACTN1 (actinin alpha 1)
- ERO1A (endoplasmic reticulum oxidoreductase 1 alpha)
- UBASH3B (ubiquitin associated and SH3 domain containing B)
- WDR27 (WD repeat domain 27)
- RTN4 (reticulon 4)
- PDLIM5 (PDZ and LIM domain 5)
- MYADM (myeloid associated differentiation marker)
- MSRB3 (methionine sulfoxide reductase B3)
- SLC7A11 (solute carrier family 7 member 11)
- RASAL2 (RAS protein activator like 2)
- HMGA2 (high mobility group AT-hook 2)
- PICALM (phosphatidylinositol binding clathrin assembly protein)
- SLCO4A1 (solute carrier organic anion transporter family member 4A1)
- VMP1 (vacuole membrane protein 1)
- RSU1 (Ras suppressor protein 1)
- TNRC18 (trinucleotide repeat containing 18)
- PRRC2A (proline rich coiled-coil 2A)
- PAF1 (PAF1 component of Paf1/RNA polymerase II complex)
- DOCK1 (dedicator of cytokinesis 1)
- RPS3 (ribosomal protein S3)
- TANC2 (tetratricopeptide repeat, ankyrin repeat and coiled-coil containing 2)
- PACS1 (phosphofurin acidic cluster sorting protein 1)
- LAMC1 (laminin subunit gamma 1)
- NFE2L1 (NFE2 like bZIP transcription factor 1)
- STEAP3 (STEAP3 metalloreductase)
- TAPBP (TAP binding protein)
- LIMA1 (LIM domain and actin binding 1)
- ADM (adrenomedullin)
- DDAH1 (dimethylarginine dimethylaminohydrolase 1)
- MAP3K20 (mitogen-activated protein kinase kinase kinase 20)
- CNOT1 (CCR4-NOT transcription complex subunit 1)
- RNF213 (ring finger protein 213)
- AXL (AXL receptor tyrosine kinase)
- ASTN2 (astrotactin 2)
- NUP58 (nucleoporin 58)

Decreased expression (100):
- RPS16 (ribosomal protein S16)
- HSP90B1 (heat shock protein 90 beta family member 1)
- CD44 (CD44 molecule (IN blood group))
- TRIO (trio Rho guanine nucleotide exchange factor)
- GAPDH (glyceraldehyde-3-phosphate dehydrogenase)
- RPS24 (ribosomal protein S24)
- NAP1L1 (nucleosome assembly protein 1 like 1)
- HSPA5 (heat shock protein family A (Hsp70) member 5)
- ZNF292 (zinc finger protein 292)
- SMAD3 (SMAD family member 3)
- ARL6IP1 (ARL6 interacting reticulophagy regulator 1)
- TXNRD1 (thioredoxin reductase 1)
- ACTN4 (actinin alpha 4)
- HNRNPA2B1 (heterogeneous nuclear ribonucleoprotein A2/B1)
- TPT1 (tumor protein, translationally-controlled 1)
- SEMA4B (semaphorin 4B)
- OGA (O-GlcNAcase)
- TM4SF1 (transmembrane 4 L six family member 1)
- MORF4L2 (mortality factor 4 like 2)
- AP3B1 (adaptor related protein complex 3 subunit beta 1)
- CANX (calnexin)
- DHX32 (DEAH-box helicase 32 (putative))
- PGK1 (phosphoglycerate kinase 1)
- TAF1D (TATA-box binding protein associated factor, RNA polymerase I subunit D)
- FUS (FUS DNA/RNA binding protein)
- SMYD3 (SET and MYND domain containing 3)
- SPAG9 (sperm associated antigen 9)
- MYOF (myoferlin)
- GCNT2 (glucosaminyl (N-acetyl) transferase 2 (I blood group))
- CALM2 (calmodulin 2)
- FNDC3B (fibronectin type III domain containing 3B)
- SBF2 (SET binding factor 2)
- RPL4 (ribosomal protein L4)
- POLR2A (RNA polymerase II subunit A)
- PSMC4 (proteasome 26S subunit, ATPase 4)
- S100A10 (S100 calcium binding protein A10)
- RAD21 (RAD21 cohesin complex component)
- RPLP1 (ribosomal protein lateral stalk subunit P1)
- RBM39 (RNA binding motif protein 39)
- ANXA2 (annexin A2)
- KDM3A (lysine demethylase 3A)
- SPATS2L (spermatogenesis associated serine rich 2 like)
- AHNAK (AHNAK nucleoprotein)
- NFE2L2 (NFE2 like bZIP transcription factor 2)
- NPR2 (natriuretic peptide receptor 2)
- TNPO1 (transportin 1)
- BIRC6 (baculoviral IAP repeat containing 6)
- NAMPT (nicotinamide phosphoribosyltransferase)
- FBL (fibrillarin rRNA 2'-O-methyltransferase)
- PRELID2 (PRELI domain containing 2)
- ODF2L (outer dense fiber of sperm tails 2 like)
- BRWD3 (bromodomain and WD repeat domain containing 3)
- HNRNPL (heterogeneous nuclear ribonucleoprotein L)
- MARCHF6 (membrane associated ring-CH-type finger 6)
- RPL38 (ribosomal protein L38)
- ZNF217 (zinc finger protein 217)
- RLF (RLF zinc finger)
- RPL11 (ribosomal protein L11)
- AFAP1 (actin filament associated protein 1)
- GPRC5A (G protein-coupled receptor class C group 5 member A)
- SMURF1 (SMAD specific E3 ubiquitin protein ligase 1)
- SHTN1 (shootin 1)
- ZFR (zinc finger RNA binding protein)
- MAP3K2 (mitogen-activated protein kinase kinase kinase 2)
- RPLP2 (ribosomal protein lateral stalk subunit P2)
- APP (amyloid beta precursor protein)
- ZC3H12B (zinc finger CCCH-type containing 12B)
- PNISR (PNN interacting serine and arginine rich protein)
- NPM1 (nucleophosmin 1)
- RB1CC1 (RB1 inducible coiled-coil 1)
- SENP5 (SUMO specific peptidase 5)
- EFNA5 (ephrin A5)
- SCD (stearoyl-CoA desaturase)
- BZW1 (basic leucine zipper and W2 domains 1)
- TAS2R14 (taste 2 receptor member 14)
- EIF3A (eukaryotic translation initiation factor 3 subunit A)
- CSE1L (chromosome segregation 1 like)
- MYL12A (myosin light chain 12A)
- TFRC (transferrin receptor)
- YWHAE (tyrosine 3-monooxygenase/tryptophan 5-monooxygenase activation protein epsilon)
- NUFIP2 (nuclear FMR1 interacting protein 2)
- SEC63 (SEC63 protein translocation regulator)
- TMEM263 (transmembrane protein 263)
- FAM3C (FAM3 metabolism regulating signaling molecule C)
- RPL6 (ribosomal protein L6)
- SLC5A3 (solute carrier family 5 member 3)
- TMEM123 (transmembrane protein 123)
- RPS21 (ribosomal protein S21)
- ELF2 (E74 like ETS transcription factor 2)
- GNAS (GNAS complex locus)
- RPLP0 (ribosomal protein lateral stalk subunit P0)
- CMSS1 (cms1 ribosomal small subunit homolog)
- ICAM1 (intercellular adhesion molecule 1)
- VIM (vimentin)
- NIPBL (NIPBL cohesin loading factor)
- YEATS2 (YEATS domain containing 2)
- ZFAND6 (zinc finger AN1-type containing 6)
- GOSR1 (golgi SNAP receptor complex member 1)
- KIAA1328 (KIAA1328)
- HIF1A (hypoxia inducible factor 1 subunit alpha)
